Organism: Homo sapiens
Source: Harmonizome dataset Tahoe Therapeutics Tahoe 100M Perturbation Atlas
Set type: drug perturbation
Association: gene-drug perturbation associations by differential expression of gene following drug perturbation
Measurement: gene expression by RNA-seq

Increased expression (100):
- COL6A3 (collagen type VI alpha 3 chain)
- FTH1 (ferritin heavy chain 1)
- IGFBP3 (insulin like growth factor binding protein 3)
- TGFBI (transforming growth factor beta induced)
- NRXN3 (neurexin 3)
- EFNA5 (ephrin A5)
- MYH9 (myosin heavy chain 9)
- VEGFA (vascular endothelial growth factor A)
- KMT2C (lysine methyltransferase 2C)
- PSD3 (pleckstrin and Sec7 domain containing 3)
- CDH13 (cadherin 13)
- STC1 (stanniocalcin 1)
- HMGA2 (high mobility group AT-hook 2)
- TTC3 (tetratricopeptide repeat domain 3)
- IGFBP7 (insulin like growth factor binding protein 7)
- GFPT1 (glutamine--fructose-6-phosphate transaminase 1)
- TM4SF1 (transmembrane 4 L six family member 1)
- ALK (ALK receptor tyrosine kinase)
- F3 (coagulation factor III, tissue factor)
- GOLGB1 (golgin B1)
- VEGFC (vascular endothelial growth factor C)
- HERC4 (HECT and RLD domain containing E3 ubiquitin protein ligase 4)
- P4HA1 (prolyl 4-hydroxylase subunit alpha 1)
- SEC24A (SEC24 homolog A, COPII component)
- RABGEF1 (RAB guanine nucleotide exchange factor 1)
- FNIP1 (folliculin interacting protein 1)
- NDRG1 (N-myc downstream regulated 1)
- FSCN1 (fascin actin-bundling protein 1)
- NKTR (natural killer cell triggering receptor)
- LAMB1 (laminin subunit beta 1)
- EGFR (epidermal growth factor receptor)
- NCOR2 (nuclear receptor corepressor 2)
- VPS72 (vacuolar protein sorting 72 homolog)
- DMTF1 (cyclin D binding myb like transcription factor 1)
- SQSTM1 (sequestosome 1)
- SLC2A1 (solute carrier family 2 member 1)
- HYCC1 (hyccin PI4KA lipid kinase complex subunit 1)
- SLC38A2 (solute carrier family 38 member 2)
- TMBIM6 (transmembrane BAX inhibitor motif containing 6)
- COL6A1 (collagen type VI alpha 1 chain)
- VCL (vinculin)
- ERBIN (erbb2 interacting protein)
- SND1 (staphylococcal nuclease and tudor domain containing 1)
- SPARC (secreted protein acidic and cysteine rich)
- SUCO (SUN domain containing ossification factor)
- TMEM158 (transmembrane protein 158)
- PRSS23 (serine protease 23)
- PYGL (glycogen phosphorylase L)
- TPM1 (tropomyosin 1)
- HDAC9 (histone deacetylase 9)
- RNF145 (ring finger protein 145)
- JPH2 (junctophilin 2)
- KLHDC10 (kelch domain containing 10)
- FHIT (fragile histidine triad diadenosine triphosphatase)
- RBMS1 (RNA binding motif single stranded interacting protein 1)
- RAD51B (RAD51 paralog B)
- OXSR1 (oxidative stress responsive kinase 1)
- LPP (LIM domain containing preferred translocation partner in lipoma)
- CALU (calumenin)
- L1CAM (L1 cell adhesion molecule)
- HLA-A (major histocompatibility complex, class I, A)
- MAP1B (microtubule associated protein 1B)
- MORF4L2 (mortality factor 4 like 2)
- BCAT1 (branched chain amino acid transaminase 1)
- RAB6A (RAB6A, member RAS oncogene family)
- GLRX (glutaredoxin)
- MARCHF7 (membrane associated ring-CH-type finger 7)
- GNAI3 (G protein subunit alpha i3)
- ZBTB20 (zinc finger and BTB domain containing 20)
- STAM2 (signal transducing adaptor molecule 2)
- SEMA5A (semaphorin 5A)
- UBE2D3 (ubiquitin conjugating enzyme E2 D3)
- PRKCE (protein kinase C epsilon)
- NUMA1 (nuclear mitotic apparatus protein 1)
- AP3B1 (adaptor related protein complex 3 subunit beta 1)
- PARD3 (par-3 family cell polarity regulator)
- ASAP2 (ArfGAP with SH3 domain, ankyrin repeat and PH domain 2)
- DIAPH3 (diaphanous related formin 3)
- PFKFB4 (6-phosphofructo-2-kinase/fructose-2,6-biphosphatase 4)
- CA12 (carbonic anhydrase 12)
- ZMYND8 (zinc finger MYND-type containing 8)
- GLUL (glutamate-ammonia ligase)
- PDCD4 (programmed cell death 4)
- MINDY2 (MINDY lysine 48 deubiquitinase 2)
- ARFGEF1 (ARF guanine nucleotide exchange factor 1)
- WRN (WRN RecQ like helicase)
- QTMAN (queuosine-tRNA mannosyltransferase)
- TBC1D22A (TBC1 domain family member 22A)
- KAZN (kazrin, periplakin interacting protein)
- SHISA5 (shisa family member 5)
- DLG1 (discs large MAGUK scaffold protein 1)
- GLIS3 (GLIS family zinc finger 3)
- CCNT2 (cyclin T2)
- ITPR1 (inositol 1,4,5-trisphosphate receptor type 1)
- ENO2 (enolase 2)
- AP3S1 (adaptor related protein complex 3 subunit sigma 1)
- FAM120A (family with sequence similarity 120 member A)
- ZSWIM6 (zinc finger SWIM-type containing 6)
- FER (FER tyrosine kinase)
- LUC7L (LUC7 like)

Decreased expression (100):
GAPDH TMSB10 UBC VIM MT2A SDC4 ZC3HAV1 PTMA ENO1 GRB10 TXNIP PDIA3 HSP90B1 NAMPT ERC2 FNDC3B RTN4 ARID4B MAP4K4 WAC B4GALT5 COL1A2 ANXA5 HSPA5 ITGB1
HS2ST1 COL1A1 WTAP HLA-B LDHA SPAG9 AKT3 CCNI SMYD3 SRPK2 MT1X QKI GNAQ PALM2AKAP2 HIF1A ITGA5 PPFIBP1 YWHAZ ATRX IFIT3 HSP90AB1 RPLP1 LONP2 SOS2 AHNAK
RPL32 MEF2A FEZ2 PTPN12 NUCKS1 H3-3B TOP1 RPS27A FAM20C FTL RIGI HMGB2 RPL23 REV3L FAM3C ZNF395 JUN LCOR POLR2A SMAD3 SEC24D PLOD2 RPL37A PCBP2 USP12
ACVR1 BOD1L1 PIAS1 B2M ITM2B CTNNB1 S100A9 YWHAG MT1E TPT1 FAM13A FLNB EIF4A1 RPS25 TPR RPS11 KIRREL1 CUL4B GLS2 ARL8B SMCHD1 ZNF207 PPP1R12A JMJD1C LAMC1

Gene list: Sodium Salicylate_SW 1088
Sodium Salicylate perturbation in SW 1088 cell line (Tahoe Therapeutics)
